Silenced gene: TMEM150A
Species: Homo sapiens
Database: CM4AI KOLF21J CRISPRi Gene Perturbation Atlas, Harmonizome

Up-regulated genes (267):
A1CF, ABCA2, ABCB11, ABHD1, ABO, ACP4, ADAM33, ADAP1, ADH1A, ADH6, ALPK2, AMER2, ANKRD33, ANKRD37, ANKRD45, APOBEC3B, APOC4, APOL1, ARHGEF33, ARL8B, ARMCX2, ARSH, ART4, ASB14, ATP2B3,
ATP5MGL, AWAT2, BAHD1, BHLHE41, BMI1, BNIPL, BTBD19, BTG2, C11orf58, C12orf42, C6orf58, C7orf57, CACNB3, CALR3, CCDC121, CCDC13, CCDC194, CCNB3, CD27, CD5, CD7, CER1, CFAP126, CHTF8, CIMAP1A,
CIMAP2, CLDN9, CLK2, CLTRN, CNTN6, COL8A1, COQ8B, COX16, CPED1, CPSF4L, CRTAM, CSNK2A3, CST11, CTAGE15, CTAGE9, CTSF, CXCL17, CYC1, CYP26A1, CYP2A13, CYP3A43, DCAF4L1, DCHS1, DDC, DKKL1,
DLX3, DLX4, DLX6, DPP9, DRC5, DRICH1, DSEL, DUSP10, EBLN1, EIF2A, ELOC, EMILIN2, EOLA1, EXOSC2, FAM3D, FCN3, FGF7, FMO3, FNDC1, FOSB, FUT6, FXYD3, GABRR2, GAL3ST2, GALNTL5,
GBA1, GBP3, GDF15, GDF6, GIPC3, GJA4, GJD3, GNMT, GNPDA2, GOLGA8K, GOLGA8N, GPR146, GPR162, GPRASP1, GSS, GTF2A1L, GUCY2D, H4C12, HAPLN2, HCLS1, HELB, HGF, HLA-DPA1, HMGCS2, HSPB7,
HTRA4, IGFBP5, IL1R1, IL31RA, IL6, IMMT, IMPG2, IRX1, IRX5, ITLN1, JAKMIP1, KASH5, KCNIP3, KCNJ14, KCNK13, KCNRG, KIF19, KLHL33, KLLN, KRT6C, LAMP3, LCAT, LCN1, LGALS12, LIN7A,
LRWD1, LSM11, LY6G6C, MAMDC4, MAMSTR, MEI1, MEIG1, MFSD11, MLXIP, MON1A, MRGBP, MROH5, MRS2, MTMR11, MUC17, MUC22, MYL1, MYMX, MYOZ1, NBR1, NDUFS6, NLRP10, NPAS4, NPIPA7, NPSR1,
NR1D1, NRROS, NUS1, NWD1, OPN3, OPTC, OR13C3, OR2AT4, OR3A1, PABPC1L2B, PCDHA13, PCDHAC2, PCDHB13, PCDHB9, PCDHGA12, PFN4, PHF24, PNMA8C, PODNL1, POP4, PPP4R4, PRB3, R3HDML, RAB7B, RAMP3,
RASSF8, RBBP8NL, RCSD1, RIOX2, RPEL1, RPH3A, RSPH10B, RUMY2, SAXO4, SCARF1, SERINC4, SHC2, SIX3, SLC22A24, SLC22A25, SLC22A7, SLC25A2, SLC2A7, SLC35E2B, SLC39A5, SLC4A3, SLC6A2, SLCO2B1, SLITRK1, SMIM41,
SPEGNB, SPINK4, SRL, STS, SYNGR2, TAS2R46, TBC1D3L, TCN1, TEKTL1, TFEB, THPO, THSD7A, THYN1, TMC2, TMEM150B, TMEM237, TMEM268, TMEM31, TMEM81, TMPRSS11E, TNFRSF13B, TNFSF4, TNR, TPRX1, TRPC5OS,
TSC22D1, TTLL2, TUBA4B, VCX3B, VN1R2, VPS28, WFDC13, WNT16, YIF1B, ZC3HC1, ZFP3, ZNF385D, ZNF491, ZNF577, ZNF677, ZNF703, ZNF837
